# Assessing Maturity Histological Birth GSE118442 1

Organism: Homo sapiens
Source: Enrichr library RNAseq Automatic GEO Signatures Human
Set type: genes differentially expressed between conditions of a GEO RNA-seq study

Up-regulated or higher (250):
ABCA12, AC068533.7, ACER2, ACP3, ACSF2, ACSL3, ADAM2, ADRA2B, AKR1B1, ANO1, ANP32B, ARHGEF5, ARRDC3, ASCC3, AUH, BAX, BBC3, BCAR3, BLOC1S5-TXNDC5, C18orf54, C1D, C1orf21, CA2, CACNG4, CACYBP,
CALM1, CAPN7, CBR1, CCL28, CCT2, CDC42EP4, CDKN1B, CDO1, CDON, CFAP298, CHMP4B, CHMP4C, CIRSR, CLPX, COG4, COQ5, CPS1, CPVL, CPXM2, CRLF3, CTSV, CYREN, DAAM1, DAPK1, DCP2,
DCTN2, DDIT3, DDX1, DEGS1, DENND2D, DIABLO, DIMT1, DLX6, DNAJC16, DOCK11, DSC2, DSC3, DSP, DYNLL1, EIF3C, EOLA1, ERP44, EXOC6B, FAM120AOS, FAM135A, FAM13A, FAM156A, FANCE, FBXO11, FGD4,
FGD6, FGF9, FHIP1A, FIGN, FKBP4, FLOT1, FN3KRP, FRG1, FXR1, GAB1, GABRA4, GABRB1, GADD45G, GHR, GLCCI1, GOPC, GPAT3, GPR75-ASB3, GRAMD2B, GREM2, GRHL1, H4C15, HEBP2, HERPUD1, HINT3,
HNRNPA1P10, HSP90AA1, HSP90AB1, HSPA1B, HSPA5, HSPB1, HTRA2, IGHE, IKZF2, IL22RA2, ILRUN, IMMP2L, IP6K3, IRF2BP2, ISYNA1, ITGB4, ITPRID2, KHDRBS1, KIF2A, LARP7, LIMCH1, LIMD1, LNX1, LRRC1, LSM12P1,
LY6G6C, MAGOH, MAST4, MED12, MED12L, MGST2, MRPL22, MSL2, MT-CO3, MTARC2, NFIL3, NPM1P40, NR3C2, NRK, NUDT9, NUP160, NUP54, NVL, OCRL, OSER1, PAK3, PARD3, PARD6B, PARN, PCMTD1,
PDCD10, PDCD4, PDCD6IP, PERP, PEX6, PHLDA3, PITPNB, PLAG1, PLCL2, PLIN2, PMPCB, POLR3B, PPFIA1, PPIL4, PPP2R2A, PPP4R3C, PTCHD4, PTENP1, R3HCC1L, RAD21, RAD50, RANBP2, RASSF8, RBM22, RBMS1,
RGPD6, RIC1, RIOK1, RMI1, RNF111, RP11-111F5.5, RP11-296E7.1, RP11-468E2.1, RP11-611O2.3, RP3-461F17.3, RPSAP48, SEC24B, SERPINB9, SERPINH1, SESN1, SESN2, SGCE, SH3KBP1, SINHCAFP3, SKIC8, SLC2A1, SMARCA1, SMARCA2, SMARCB1, SMC3,
SOWAHB, SPATA18, SPCS1, SPOPL, SPTLC3, ST7, STAG1, STARD4, STK24, STX17, STXBP3, SWAP70, TBC1D2, TBC1D3K, TBCC, TESK2, THBD, TJP2, TLK1, TLR3, TMC5, TMED7-TICAM2, TMEM117, TOPORS, TP53TG3,
TPR, TRIM24, TRIM29, TRMT1L, TUBB4B, TUT1, TWIST1, UBAC2, UBE2B, UBR1, UGP2, UPF2, VIRMA, VSIG10L, WDR20, WDR91, WWP1, YPEL3, ZBED8, ZFYVE21, ZNF143, ZNF236, ZNF302, ZNF654, ZNRF2

Down-regulated or lower (250):
AADACL2, ABCC1, ABI3BP, ABLIM2, ACKR1, ACSM5, ACTA2, ADAMTS5, ADAMTS7, ADAMTS8, ADAMTSL1, AGAP2, AGPAT4, AKAP5, AKAP6, AKR1C1, ALDH1B1, ALPK2, ANK2, AOC3, ARHGEF25, ARSJ, ASRGL1, ATP2A3, ATP8B2,
B9D1, BMERB1, C11orf96, C1QTNF5, C1R, C1S, C2, C4B, CA12, CACNA1C, CAMKK1, CBLN3, CCDC146, CCL4, CCL4L2, CCN4, CD248, CD7, CD96, CDH11, CDH4, CDR1, CERS4, CES1, CFD,
CH17-264B6.4, CHST2, CHST7, CLTCL1, CNN1, COL16A1, COL8A1, CRB2, CST7, CTD-2287O16.1, CTSK, CXCL14, CXCL8, DCN, DEF8, DEPTOR, DKK1, EBF4, ECM2, EGR1, EGR2, EMILIN1, ENO1P3, EPDR1, EPHA7,
EVC, EVC2, EYA4, F10, F2R, FADS2, FAM110B, FBXO17, FCGR2C, FGF2, FGF7, FIBIN, FILIP1L, FLNA, FNDC1, FNDC4, FOXO1, FXYD1, GALM, GALNT17, GAS1, GDF7, GEM, GNLY, GOLGA8J,
GPR161, GPR176, GPSM1, GVINP1, HAND2, HCG27, HES4, HIC1, HLA-C, HLA-F, HSPA7, HTR2B, IGFBP7, IGFLR1, IL10RA, IL1B, IL2RG, IL6R, INPP4B, INSYN2B, IRAG1, ISLR, ITGA7, JDP2, KCND3,
KCNJ5, KCNQ3, KNDC1, LCK, LEFTY2, LIF, LMTK1, LOX, LOXL3, LRG1, LRIG1, LRRC24, LRRC4, LUM, LY75, MAP1A, MAP3K5, MAPK11, MBNL1, MDGA1, MEDAG, MFAP4, MGC2752, MGP, MID2,
MLC1, MOG, MTND4P12, MYL9, MYO5A, MYRF, NAP1L3, NAPSA, NBEA, NBPF8, NCS1, NFASC, NIBAN1, NPIPA3, OGN, OLFML3, OMD, OR52P1, OR6L2P, OSR2, PAMR1, PARM1, PAX8, PCDH17, PCDHGA2,
PCOLCE, PDLIM3, PDLIM7, PHB1P9, PIK3R6, PLEKHH2, PLPPR4, PLXNA4, PRRX1, PRSS23, PRSS35, PSMB8, PTGDS, PTH1R, PZP, QRSL1P3, RAMP1, RASA3, RASGRP2, RASSF2, REN, RHOT1P3, RP1-131F15.2, RP11-1074O12.1, RP11-140L24.4,
RP11-2J18.1, RP11-495P10.10, RP11-622C24.1, RP11-797H7.1, RP11-822E23.6, RPL13P6, RPS7P15, RXFP1, S1PR5, SACS, SBSPON, SCARF2, SEPTIN5, SLAMF1, SLIT3, SMARCD3, SMOX, SNCAIP, SNX30, SOCS3, SPEG, SPIRE1, ST6GALNAC6, SULF1, SULT1A1,
SULT1A2, SYPL2, TAGLN, TBC1D10C, TGFB1I1, TGFB2, TGFB3, THEMIS2, TMEM200B, TMEM98, TNC, TNFRSF10D, TPM2, TPST1, TRAF1, TWIST2, VAT1L, VTN, WDR72, XCL2, ZAP70, ZDHHC11B, ZNF266, ZNF469, ZNF516

Study: GSE118442
